Gene list: CPC006 PC3 24H-niclosamide-10.0
Species: Homo sapiens
Database: Enrichr library LINCS L1000 Chem Pert
Set type: genes differentially expressed after treatment with a drug or compound
Resource: https://clue.io/

Up-regulated or higher (150):
- COPS7A (COP9 signalosome subunit 7A)
- CAPN10 (calpain 10)
- DCAF10 (DDB1 and CUL4 associated factor 10)
- NOS3 (nitric oxide synthase 3)
- TGFB2 (transforming growth factor beta 2)
- SYK (spleen associated tyrosine kinase)
- C5 (complement C5)
- FSCN1 (fascin actin-bundling protein 1)
- PSIP1 (PC4 and SRSF1 interacting protein 1)
- CCNA2 (cyclin A2)
- BCAN (brevican)
- CBX3 (chromobox 3)
- PRCP (prolylcarboxypeptidase)
- RPA2 (replication protein A2)
- CEP76 (centrosomal protein 76)
- LAP3 (leucine aminopeptidase 3)
- CHD8 (chromodomain helicase DNA binding protein 8)
- CXCR3 (C-X-C motif chemokine receptor 3)
- CASP10 (caspase 10)
- CEP63 (centrosomal protein 63)
- CCDC59 (coiled-coil domain containing 59)
- DHRS7 (dehydrogenase/reductase 7)
- RAD50 (RAD50 double strand break repair protein)
- POLR1C (RNA polymerase I and III subunit C)
- ATP5F1D (ATP synthase F1 subunit delta)
- CHMP4A (charged multivesicular body protein 4A)
- CRCP (CGRP receptor component)
- ADAM11 (ADAM metallopeptidase domain 11)
- ARID1A (AT-rich interaction domain 1A)
- BLVRB (biliverdin reductase B)
- ATP1B1 (ATPase Na+/K+ transporting subunit beta 1)
- CEP72 (centrosomal protein 72)
- DNAH3 (dynein axonemal heavy chain 3)
- SPACA9 (sperm acrosome associated 9)
- DARS1 (aspartyl-tRNA synthetase 1)
- STX1A (syntaxin 1A)
- APOE (apolipoprotein E)
- TAF4 (TATA-box binding protein associated factor 4)
- NAP1L1 (nucleosome assembly protein 1 like 1)
- CCDC6 (coiled-coil domain containing 6)
- CACNG5 (calcium voltage-gated channel auxiliary subunit gamma 5)
- CST8 (cystatin 8)
- BIRC5 (baculoviral IAP repeat containing 5)
- CMC2 (C-X9-C motif containing 2)
- JUN (Jun proto-oncogene, AP-1 transcription factor subunit)
- ACAP1 (ArfGAP with coiled-coil, ankyrin repeat and PH domains 1)
- HIGD2A (HIG1 hypoxia inducible domain family member 2A)
- AKR1C2 (aldo-keto reductase family 1 member C2)
- HNRNPAB (heterogeneous nuclear ribonucleoprotein A/B)
- SGF29 (SAGA complex associated factor 29)
- PTK2B (protein tyrosine kinase 2 beta)
- DNMT3L (DNA methyltransferase 3 like)
- FAM53C (family with sequence similarity 53 member C)
- EMC7 (ER membrane protein complex subunit 7)
- AASS (aminoadipate-semialdehyde synthase)
- EGFR (epidermal growth factor receptor)
- INVS (inversin)
- FCGR2A (Fc gamma receptor IIa)
- DCT (dopachrome tautomerase)
- JPT2 (Jupiter microtubule associated homolog 2)
- UBQLN2 (ubiquilin 2)
- ABCF2 (ATP binding cassette subfamily F member 2)
- DNAI2 (dynein axonemal intermediate chain 2)
- PUDP (pseudouridine 5'-phosphatase)
- PTGES (prostaglandin E synthase)
- CORIN (corin, serine peptidase)
- ACOX3 (acyl-CoA oxidase 3, pristanoyl)
- CCND2 (cyclin D2)
- ANP32A (acidic nuclear phosphoprotein 32 family member A)
- HNF4G (hepatocyte nuclear factor 4 gamma)
- HEMK1 (HemK methyltransferase 1, mitochondrial release factors N(5)-glutamine)
- CACNG4 (calcium voltage-gated channel auxiliary subunit gamma 4)
- PKP3 (plakophilin 3)
- CAV2 (caveolin 2)
- AURKB (aurora kinase B)
- BCKDK (branched chain keto acid dehydrogenase kinase)
- CASQ1 (calsequestrin 1)
- DYNLT1 (dynein light chain Tctex-type 1)
- CXCR4 (C-X-C motif chemokine receptor 4)
- SNCA (synuclein alpha)
- XPNPEP2 (X-prolyl aminopeptidase 2)
- ARC (activity regulated cytoskeleton associated protein)
- HSD17B11 (hydroxysteroid 17-beta dehydrogenase 11)
- DPT (dermatopontin)
- PHKB (phosphorylase kinase regulatory subunit beta)
- CRLF2 (cytokine receptor like factor 2)
- GPAA1 (glycosylphosphatidylinositol anchor attachment 1)
- AAK1 (AP2 associated kinase 1)
- HAUS5 (HAUS augmin like complex subunit 5)
- LEPR (leptin receptor)
- PLS1 (plastin 1)
- COL1A1 (collagen type I alpha 1 chain)
- ZNF512B (zinc finger protein 512B)
- PLXNA1 (plexin A1)
- ACAN (aggrecan)
- HIGD1B (HIG1 hypoxia inducible domain family member 1B)
- TBXA2R (thromboxane A2 receptor)
- GCFC2 (GC-rich sequence DNA-binding factor 2)
- CCR9 (C-C motif chemokine receptor 9)
- ASRGL1 (asparaginase and isoaspartyl peptidase 1)
- KIF2C (kinesin family member 2C)
- EPOR (erythropoietin receptor)
- REX1BD (required for excision 1-B domain containing)
- MAIP1 (matrix AAA peptidase interacting protein 1)
- ATP11A (ATPase phospholipid transporting 11A)
- ANKRD17 (ankyrin repeat domain 17)
- CYP2R1 (cytochrome P450 family 2 subfamily R member 1)
- UBE2C (ubiquitin conjugating enzyme E2 C)
- EIF4B (eukaryotic translation initiation factor 4B)
- CAV1 (caveolin 1)
- VWA7 (von Willebrand factor A domain containing 7)
- HMX1 (H6 family homeobox 1)
- DCTD (dCMP deaminase)
- CD163 (CD163 molecule)
- AK2 (adenylate kinase 2)
- GALNS (galactosamine (N-acetyl)-6-sulfatase)
- DNTTIP2 (deoxynucleotidyltransferase terminal interacting protein 2)
- BCL10 (BCL10 immune signaling adaptor)
- TRAPPC3 (trafficking protein particle complex subunit 3)
- FOXRED2 (FAD dependent oxidoreductase domain containing 2)
- RABL6 (RAB, member RAS oncogene family like 6)
- TSKU (tsukushi, small leucine rich proteoglycan)
- GPR107 (G protein-coupled receptor 107)
- PSMD9 (proteasome 26S subunit, non-ATPase 9)
- IGHM (immunoglobulin heavy constant mu)
- FBXO9 (F-box protein 9)
- GRM5 (glutamate metabotropic receptor 5)
- H2AZ2 (H2A.Z variant histone 2)
- TAF1A (TATA-box binding protein associated factor, RNA polymerase I subunit A)
- BAP1 (BRCA1 associated deubiquitinase 1)
- MPIG6B (megakaryocyte and platelet inhibitory receptor G6b)
- DPM2 (dolichyl-phosphate mannosyltransferase subunit 2, regulatory)
- PPIL2 (peptidylprolyl isomerase like 2)
- COX16 (cytochrome c oxidase assembly factor COX16)
- CTBP1 (C-terminal binding protein 1)
- CCL25 (C-C motif chemokine ligand 25)
- GDI2 (GDP dissociation inhibitor 2)
- HDC (histidine decarboxylase)
- EIF2S2 (eukaryotic translation initiation factor 2 subunit beta)
- P4HTM (prolyl 4-hydroxylase, transmembrane)
- AP2S1 (adaptor related protein complex 2 subunit sigma 1)
- LRPAP1 (LDL receptor related protein associated protein 1)
- ADH5 (alcohol dehydrogenase 5 (class III), chi polypeptide)
- HFE (homeostatic iron regulator)
- CERS4 (ceramide synthase 4)
- ADCYAP1 (adenylate cyclase activating polypeptide 1)
- GTF2IRD1 (GTF2I repeat domain containing 1)
- IDUA (alpha-L-iduronidase)
- MNAT1 (MNAT1 component of CDK activating kinase)
- GZMA (granzyme A)

Down-regulated or lower (126):
- PYGL (glycogen phosphorylase L)
- SCRN1 (secernin 1)
- GPR161 (G protein-coupled receptor 161)
- CPNE6 (copine 6)
- GRN (granulin precursor)
- ASAP3 (ArfGAP with SH3 domain, ankyrin repeat and PH domain 3)
- APC (APC regulator of Wnt signaling pathway)
- CCNK (cyclin K)
- PIN1 (peptidylprolyl cis/trans isomerase, NIMA-interacting 1)
- MISP (mitotic spindle positioning)
- RAB5IF (RAB5 interacting factor)
- ELK4 (ETS transcription factor ELK4)
- NUP133 (nucleoporin 133)
- ABCG1 (ATP binding cassette subfamily G member 1)
- API5 (apoptosis inhibitor 5)
- GINS3 (GINS complex subunit 3)
- ZNF821 (zinc finger protein 821)
- CASK (calcium/calmodulin dependent serine protein kinase)
- C19orf53 (chromosome 19 open reading frame 53)
- AKAP9 (A-kinase anchoring protein 9)
- JMJD7 (jumonji domain containing 7)
- CCT3 (chaperonin containing TCP1 subunit 3)
- CDC6 (cell division cycle 6)
- ASTN1 (astrotactin 1)
- LRRC41 (leucine rich repeat containing 41)
- H2AC4 (H2A clustered histone 4)
- CASQ2 (calsequestrin 2)
- CYP1A1 (cytochrome P450 family 1 subfamily A member 1)
- FPR1 (formyl peptide receptor 1)
- KRT31 (keratin 31)
- CDC16 (cell division cycle 16)
- CGA (glycoprotein hormones, alpha polypeptide)
- KIAA0509
- DCTN3 (dynactin subunit 3)
- CD80 (CD80 molecule)
- CPOX (coproporphyrinogen oxidase)
- MAP4K4 (mitogen-activated protein kinase kinase kinase kinase 4)
- ITSN2 (intersectin 2)
- CALY (calcyon neuron specific vesicular protein)
- DLGAP5 (DLG associated protein 5)
- GUCY1A2 (guanylate cyclase 1 soluble subunit alpha 2)
- CTSE (cathepsin E)
- MEF2C (myocyte enhancer factor 2C)
- DSP (desmoplakin)
- CDK5RAP3 (CDK5 regulatory subunit associated protein 3)
- AMD1 (adenosylmethionine decarboxylase 1)
- TMEM109 (transmembrane protein 109)
- CDKN2D (cyclin dependent kinase inhibitor 2D)
- HMGCS1 (3-hydroxy-3-methylglutaryl-CoA synthase 1)
- BMAL1 (basic helix-loop-helix ARNT like 1)
- FKBP1A (FKBP prolyl isomerase 1A)
- RPL39L (ribosomal protein L39 like)
- EML3 (EMAP like 3)
- ABCD1 (ATP binding cassette subfamily D member 1)
- CDC25C (cell division cycle 25C)
- HESX1 (HESX homeobox 1)
- CYP2A7P1 (cytochrome P450 family 2 subfamily A member 7 pseudogene 1)
- CCDC40 (coiled-coil domain 40 molecular ruler complex subunit)
- TRAPPC6A (trafficking protein particle complex subunit 6A)
- BTBD7 (BTB domain containing 7)
- DGCR6L (DiGeorge syndrome critical region gene 6 like)
- CALML5 (calmodulin like 5)
- CD7 (CD7 molecule)
- ZNF83 (zinc finger protein 83)
- ADCK2 (aarF domain containing kinase 2)
- ACOT7 (acyl-CoA thioesterase 7)
- CARD10 (caspase recruitment domain family member 10)
- CYP2C9 (cytochrome P450 family 2 subfamily C member 9)
- ALAD (aminolevulinate dehydratase)
- GUSBP11 (GUSB pseudogene 11)
- LHX1 (LIM homeobox 1)
- TRIM2 (tripartite motif containing 2)
- LINC01565 (long independently transcribed non-coding RNA 1565)
- AURKA (aurora kinase A)
- CHN2 (chimerin 2)
- ANAPC5 (anaphase promoting complex subunit 5)
- CHD3 (chromodomain helicase DNA binding protein 3)
- EVA1B (eva-1 homolog B)
- FLAD1 (flavin adenine dinucleotide synthetase 1)
- NPRL3 (NPR3 like, GATOR1 complex subunit)
- IGFBP6 (insulin like growth factor binding protein 6)
- CAPN3 (calpain 3)
- LYRM1 (LYR motif containing 1)
- ANKRA2 (ankyrin repeat family A member 2)
- KATNA1 (katanin catalytic subunit A1)
- ADAM20 (ADAM metallopeptidase domain 20)
- FLJ11292
- NAV2 (neuron navigator 2)
- ARNT (aryl hydrocarbon receptor nuclear translocator)
- CACNB1 (calcium voltage-gated channel auxiliary subunit beta 1)
- AAGAB (alpha and gamma adaptin binding protein)
- CAPN9 (calpain 9)
- ASF1A (anti-silencing function 1A histone chaperone)
- CALM3 (calmodulin 3)
- ADGRE3 (adhesion G protein-coupled receptor E3)
- FAM149B1 (family with sequence similarity 149 member B1)
- C6orf47 (chromosome 6 open reading frame 47)
- ARL1 (ARF like GTPase 1)
- BLOC1S1 (biogenesis of lysosomal organelles complex 1 subunit 1)
- CROCCP3 (CROCC pseudogene 3)
- ACTR5 (actin related protein 5)
- EFCAB14 (EF-hand calcium binding domain 14)
- CENPC (centromere protein C)
- GADD45B (growth arrest and DNA damage inducible beta)
- IFT122 (intraflagellar transport 122)
- STX4 (syntaxin 4)
- B3GALT1 (beta-1,3-galactosyltransferase 1)
- EMC9 (ER membrane protein complex subunit 9)
- COX5B (cytochrome c oxidase subunit 5B)
- ZDHHC6 (zDHHC palmitoyltransferase 6)
- CYLD (CYLD lysine 63 deubiquitinase)
- CD164 (CD164 molecule)
- PDE4DIP (phosphodiesterase 4D interacting protein)
- ADAMTS7 (ADAM metallopeptidase with thrombospondin type 1 motif 7)
- ALX4 (ALX homeobox 4)
- APC2 (APC regulator of Wnt signaling pathway 2)
- LINC00652 (long independently transcribed non-coding RNA 652)
- IKBKE (inhibitor of nuclear factor kappa B kinase subunit epsilon)
- AMH (anti-Mullerian hormone)
- PSMF1 (proteasome inhibitor subunit 1)
- DCAKD (dephospho-CoA kinase domain containing)
- HLA-DMA (major histocompatibility complex, class II, DM alpha)
- GPATCH8 (G-patch domain containing 8)
- ADAM5 (ADAM metallopeptidase domain 5 (pseudogene))
- GABRR2 (gamma-aminobutyric acid type A receptor subunit rho2)
- CRK (CRK proto-oncogene, adaptor protein)
